Gene set: PROM1
Species: Homo sapiens
Database: Harmonizome dataset CM4AI KOLF21J CRISPRi Gene Perturbation Atlas
Description: prominin 1. This gene encodes a pentaspan transmembrane glycoprotein. The protein localizes to membrane protrusions and is often expressed on adult stem cells, where it is thought to function in maintaining stem cell properties by suppressing differentiation. Mutations in this gene have been shown to result in retinitis pigmentosa and Stargardt disease. Expression of this gene is also associated with several types of cancer. This gene is expressed from at least five alternative promoters that are expressed in a tissue-dependent manner. Multiple transcript variants encoding different isoforms have been found for this gene. [provided by RefSeq, Mar 2009] (NCBI Entrez Gene Database, 8842)
Set type: gene perturbation
Association: gene-gene perturbation associations by differential expression of gene A following perturbation of gene B
Measurement: gene expression by RNA-seq

Increased expression (283):
CFAP74, CCL5, GJB1, MUC5B, MEI1, RSPO1, FAM86B2, C11orf86, ARHGEF15, POSTN, GNAT3, OR2AJ1, SPP2, CLEC19A, RRAD, ZACN, MYBPHL, TNFRSF13B, SLC26A7, SLC26A1, CTRC, AKR1C3, NXPH4, TRIM15, DNASE1L2,
UGT1A8, PKP1, SLC28A3, KCNE2, PFKFB1, FAM81B, NR2F2, CTAG2, R3HDML, PRG2, LKAAEAR1, ZC3H11B, NRG4, LOXL4, LPA, C2CD2L, FGF9, SLC10A5, FAM229A, HEPACAM2, NPIPA8, STOML1, CORO6, AVP, LGALS4,
CPLX3, BLK, ITIH2, HIC1, PRDM1, STOML3, STRIT1, YPEL4, GPR34, MYH1, RHCG, PKD2L1, MLN, TMPRSS4, SAXO3, PROC, TMEM40, SAG, BDKRB2, DDC, ALDOB, RPS21-DT, SMIM45, C20orf204, RHEX,
SMIM31, TMEM225B, TEX55, PCARE, DERPC, ODAD1, NFIX, PSPN, LY6H, HTR3E, ATP13A4, ELAVL4, PLCXD3, FAM3D, SLC22A10, NRN1, KLHL35, SLCO1B3, GJA5, XPNPEP2, GPR75, C19orf73, IZUMO4, COX7A1, ABCA9,
BARX1, TACR2, CCR8, GJD2, PRRT2, TLR2, NHLRC4, MAL, TNFRSF1B, TUBA3D, ZNF436, ZNF285, LANCL3, FOXE3, ITGA10, IL17REL, CCDC154, PTPN22, KCNK7, TCEA3, GRIN1, OXGR1, PCDHGB1, COL9A2, PRSS51,
GPR68, SERPIND1, GDPD3, PLA2G4D, PI3, CTXN2, PLA2G4E, SVOP, EDN3, TEKT5, OLFML1, TMEM204, NIPAL4, IL11, RUMY3, HUS1B, RAB5B, GOLGA6B, TIGD3, TNR, CHRNA1, FBXO40, BTNL9, P2RX1, DHH,
TEKT2, SCML4, PTGDS, FAIM2, LY6G5C, PIK3C2G, ABCD2, PPEF2, SYT5, SNTN, FAM151A, MT1M, RTN4RL1, PRAP1, ASAH2, NPM2, DRC1, KCNJ10, HPGDS, PTPN7, IFI16, HLA-DMB, LIMS3, ACKR3, ABCA13,
ITGAD, PLGLB1, IL33, TGM2, MEIS2, THEM5, CCDC170, PCYOX1, KMT2B, ADAMTS13, PSD, EMILIN2, ANGPT4, BTBD18, SETD2, ZC3H8, RNF40, SRRM4, STN1, CCSAP, TAMM41, TSPAN31, LDLR, SNAP29, RIPPLY2,
MAP3K1, SLC23A2, INPP5J, VPS45, BZW1, TMEM259, CHD9NB, UBE2J1, MPZL1, TTLL6, PTPRZ1, CEP44, SCAI, PLCZ1, XPNPEP1, STAG2, TMEFF1, AKAP17A, SLC9A5, DSCAM, MARVELD1, CS, SHLD2, SPATA13, CYP27C1,
PGS1, CMTM2, PLB1, TAF4B, SLAIN1, RASL11B, SH2B2, IBA57, NRAS, CYFIP1, SLC27A6, UBQLN1, CHRNB4, STAC2, CACNG2, CLCN1, IRAK2, RRAGD, TMOD2, ANKRD50, KPNA4, ATG5, STX16, PDPK1, INPP5B,
CXCL6, TTLL3, TIRAP, SLC71A1, DFFB, SOS2, CKS2, B3GALNT1, RTF1, UBE2T, H4C2, KCNN3, PPP3CB, MATN4, NUAK2, APCDD1L, USP48, CCDC30, LINC02762, RUNX1T1, BTBD1, CTTNBP2NL, FANK1, UHRF2, ZNF566,
GLRX, KCTD20, GGA3, UBTD2, SMC6, GRB7, PODXL, CACNB2

Decreased expression (139):
SMIM24, XKR7, OPLAH, RDH12, ASXL3, CEACAM19, HSD11B1L, DOCK6, NTSR1, TOMM40L, IL16, CH25H, NGEF, PTGDR, PLEKHD1, BRINP3, DRP2, HCRTR1, PPARGC1A, INHBC, SLC44A4, GDA, TICAM1, FCRL5, GDNF,
IRF2-DT, RAMACL, SFRP5, BCL3, CPLANE2, SIAH3, SLA2, RELN, CFAP61, FNDC11, SLC5A12, CYB5D1, DAZAP2, SYT14, TSPAN10, CDH18, MICOS13, ZNF776, MRPL13, OTOGL, BIVM, PKD1L3, HSPB1, ULK2, PSMA6,
RECQL4, TMED8, TLCD5, XYLT1, ZKSCAN3, IMMP1L, CBLN1, NHLH2, USP21, GSTCD, YOD1, EXOG, CDCA2, FAN1, SLC25A1, C22orf15, ZNF517, RPL18, C2orf92, TBC1D32, EMP3, PKD1, EIF2AK2, LZTR1, PGF,
PLPP5, SC5D, MFAP1, NUDT5, RETSAT, ZNF605, SOBP, ARFRP1, NDUFV2, LIN7B, HPSE2, SMDT1, CORO7, DDX19A, AP3B1, TYW1, CDNF, GDPGP1, SLC24A5, MSH4, PLXDC1, NBPF15, MCL1, RPS26, SPIRE2,
RPL41, HMGN2, INO80D, CAMTA1, CDC6, PROM1, ASCC3, RHEBL1, MANF, TAC1, CRTAC1, OR6A2, RSPH14, OSBPL11, MCOLN3, ASB14, MRPS24, LOC107985101, SPATA32, PIN4, LARP1B, IGSF5, SIRT1, QRICH1, MGST2,
ANKRD42, MAPK9, GTF2H4, PIANP, FOXL2NB, GSDMD, SNAP25, ERC2, GRWD1, KNSTRN, F2RL1, RAC1, ACSF2, M6PR
